Experiment: ZFX KO MOUSE GSE52416 CREEDSID GENE 1472 UP
Species: Mus musculus (genes given as human orthologs)
Database: ChEA3 benchmark signatures
Content: genes that go up after a single transcription factor is knocked out, knocked down or overexpressed (GEO study)

Genes (257):
ACP3, ADAM8, ADGRG1, ADGRG7, ADPGK, ALAD, ALDOA, ALOX5AP, ANTXR2, ANXA1, ANXA5, APP, ASNS, ASNSD1, ATP1A3, ATP2C1, ATP5IF1, ATP5MC2, B2M, BIN2, BLVRB, BMP2K, BSCL2, BTG1, C3AR1,
CAP1, CAT, CCN3, CD164, CD180, CD33, CD34, CD38, CD52, CD53, CD84, CDS2, CHCHD10, CLEC2D, CLEC5A, CMTM3, COX11, CREG1, CRIP1, CSF1R, CSF2RB, CSF2RBP1, CST3, CTSC, CTSL,
CTSS, CXCR2, DAP, DAPP1, DHRS1, DNPH1, EEF1B2, EHD3, EMC2, EMILIN2, ERBIN, ESYT1, F2R, F2RL2, F5, FCER1G, FN1, FPR1, FTH1, FXYD5, FYB1, GCLM, GDA, GFI1B, GP5,
GP9, GRB10, GRINA, GRN, GSTK1, HP, HPSE, HTR2A, IFI30, IFITM1, IFITM2, IFITM3, IFNAR2, IL36G, IL6ST, ILK, ISOC1, ITGA2B, ITGA6, ITGAM, ITGB2, ITGB3, KCNK6, KDM7A, KRR1,
LAMTOR4, LAPTM5, LCN2, LGALS3, LILRB1, LILRB4, LIMS1, LIPA, LPL, LRP1, LRRC8B, LTF, LY96, LYN, MALAT1, MAN2B2, MAPK6, MEA1, MEF2A, MEF2C, MFSD2B, MGST1, MILR1, MIR223, MKNK1,
MMP8, MMP9, MPL, MSR1, MT1A, MT2A, MYADM, NAAA, NLK, NPY, NQO1, NR1I3, NR1I4, NRGN, NRP1, NT5DC2, NT5E, OLFM4, OSBPL9, PAPSS2, PARVB, PBX1, PDLIM1, PDLIM5, PEG10,
PENK, PF4, PGD, PILRA, PITPNA, PKM, PLA2G7, PLBD1, PLD4, PLEK, PLEKHO1, PLIN2, PLPP2, PLSCR1, PLXNC1, PPBP, PRDX1, PRKAR2B, PRKCA, PRKCQ, PRR13, PSAP, PSENEN, PSMB3, PTPRJ,
PYGL, RAB10, RAP1B, RGS10, RGS18, RMRP, RN7SK, RPL21, RPL28, RPL31, RPL35, RPL35A, RPL36A, RPL37, RPL38, RPL39, RPS11, RPS15, RPS18, RPS20, RPS23, RPS29, RPS7, RRAS, RSU1,
S100A1, S100A10, S100A6, SAMHD1, SELENOP, SELENOW, SELL, SEPTIN11, SERP1, SERPINB2, SFXN3, SH3BGRL, SH3GLB1, SHISA5, SLAMF1, SLC11A1, SLC14A1, SLC2A3, SLC6A4, SLC7A11, SMIM3, SMPDL3A, SNAP23, SOAT1, SORD,
SPINT1, SPP1, SRI, SRXN1, TAF9B, TBC1D8, TCF7L2, TGFBI, THBS1, TIMP3, TMEM123, TMEM126A, TMEM184C, TMEM243, TMSB4X, TPM4, TPT1, TRAPPC1, TREML1, TUBB1, TXNIP, TYROBP, UBA52, UBASH3B, UBL5,
VCAN, VWF, WDR83OS, YIF1B, ZEB2, ZFPM1, ZSWIM6
